# nifenazone

Organism: Homo sapiens
Source: DSigDB
Evidence: expression signature from Connectivity Map microarrays

Up in PC3 cells (6):
AKR1B1 CYP11B1 CYP17A1 DLK1 HSD3B2 STAR
